ST-209453
Homo sapiens, Enrichr library LINCS L1000 Chem Pert Consensus Sigs

Set type: genes differentially expressed after treatment with a drug or compound
Resource: https://maayanlab.cloud/sigcom-lincs/#/Download

Up-regulated or higher (246):
A2M ABCC4 ACADM ACOX2 ADAMDEC1 AEBP1 AKAP1 AKAP12 ALCAM ALDH1A2 ALDH1A3 ALDH5A1 ANO1 APOD ARHGAP32 ASCL1 ATAD2 ATP6V1D BAG2 BGN BICD2 BIK BOP1 BPHL BRIX1
BTK CADPS2 CALCA CAPN2 CAV1 CCDC86 CCL19 CCL20 CCL21 CCNE2 CCP110 CCT3 CD38 CD84 CD9 CDC20 CDCA4 CDK14 CENPU CEP57 CHN1 CIAO3 CNN3 CNP COL15A1
COPS7A CRK CTPS1 CTSK CTSS CUX2 CXCL10 CYP26B1 DET1 DGLUCY DPYSL3 EEF1A2 EIF4G1 EIF5A ELK3 ENAH ENO2 EPHA3 EPHA4 EPHB2 ERAP1 FADS2 FANCI FEN1 FERMT1
FGF13 FHIT FUCA1 GALNT7 GAS1 GEM GINS1 GPSM2 GPX1 GREM1 HHEX HOXA10 HOXC10 IFI6 IGF1 IGFBP5 IGLL1 IL7 IL7R IMPDH2 IPO13 IRS1 JAG1 KLF2 KRT15
LCN2 LEF1 LGALS3BP LGR5 LOXL1 LRIG1 LRP8 LRPPRC MACROD1 MAGEA1 MAGEA12 MAGEA3 MAGEA6 MAK16 MAP1A MARCKSL1 MCM4 METTL18 MFHAS1 MGP MLPH MMP1 MMP9 MNAT1 MRPL24
MSLN MSMB MT1E MT1X MTUS1 MYB MYBPC1 MYH11 NAT1 NDP NDUFAF3 NIT1 NME3 NME4 NMI NOP2 NPTXR NRN1 NT5E NTRK2 NUP85 OGFOD1 ORM1 OXA1L PAQR4
PBK PDE8B PDGFRL PEX11A PFAS PFN2 PHB2 PHLDA2 PIP PLA2G7 PLN POLR2K POLR3G POPDC3 PRKDC PRPF19 PRPS2 PRRX1 PSD3 PTCH1 PUS7 QRSL1 RAD51AP1 RAG1 RAMP1
RBM3 RFC3 RFC5 RFWD3 RHOB RPIA RPP38 RRM2 RSL1D1 S100A7 SATB2 SCARA3 SERINC5 SERPINF1 SFRP1 SFRP4 SIM2 SKP2 SLC25A15 SLC25A32 SLC39A14 SLC6A1 SMTN SMYD3 SNAP25
SNRPE SNX10 SORD SORL1 SOX13 SOX9 SPARCL1 SPRED2 STAP1 STEAP1 SULF1 SYBU SYT1 TBC1D4 TBX3 TCL1A TFAP2C TGFB1I1 THAP11 TIMM9 TMEM123 TMEM63A TMT1A TNC TPD52
TRAF3IP2 TRIB2 TRIM2 TSC22D1 TSHR UBE3C UCK2 UTP14A VAMP1 VPS28 VSNL1 VWA8 WDR3 WDR43 WDR77 WSB2 YWHAE ZKSCAN1 ZMAT3 ZWINT ZYX

Down-regulated or lower (247):
AAMDC, ABCA8, ABHD4, ACTC1, ADD3, ADGRG6, ADGRL2, ADGRL4, AKR1C3, ANK3, ANKRD12, AOC1, AP1G1, ARG2, ARMCX1, ARMCX2, ARPC2, ARPC5L, ASL, ASNS, ATP10A, ATP1B3, ATP2B1, ATP2C1, AUTS2,
BAG3, BAZ2B, BDKRB1, BHLHE40, CA12, CA4, CAVIN2, CCL5, CD55, CDA, CDC42, CDH1, CDH2, CDH6, CDKN1C, CGRRF1, CHAC1, CHMP4A, CLC, CLEC2B, CLEC3B, CLIC1, CLIC3, COL4A5, CORO1C,
COTL1, CPB1, CPD, CREB1, CREM, CRYAB, CTSD, CX3CL1, CXCL14, CYB5A, CYBRD1, CYP4B1, DACH1, DAXX, DDIT3, DEFB1, DKK1, DNAJB2, DNAJB9, DSE, EDN1, EGFL6, EIF2AK3, EIF5, ELL2,
EPS8L2, ETF1, F2RL1, FABP7, FAM117A, FCN3, FGFR4, FGG, FKBP11, FLRT3, FNDC3B, FOLR1, FOSL2, FOXG1, FOXO4, FRZB, FXYD2, FZD2, GALNT14, GALNT3, GLS, GNAS, GNG11, GOLGA8H, GPX3,
GSTA1, GSTT1, GULP1, HBD, HEBP2, HERPUD1, HGF, HMOX1, HSPA13, HSPA1A, HSPA5, HSPA6, HSPB8, ID1, IFI30, IFNGR1, IFRD1, IFT20, IL10RA, IL6ST, IMPA2, IVNS1ABP, KDM5D, KDR, KLK5,
KRT10, KRT19, LAMB1, LGR4, LOX, LPCAT1, LRP2, LRRN3, LSP1, LZTS3, MAP7, MBOAT7, MINPP1, MKNK2, MNDA, MPDZ, MRC2, MRPL33, MSMO1, MYL6, MYO6, NAMPT, NDEL1, NDN, NEDD9,
NEU1, NNAT, NNMT, NPC1, NPTX2, NR1D2, NR4A3, OLFML3, OLR1, ORC4, OSER1, P3H2, PAN2, PAWR, PDCD4, PDGFD, PDZK1, PDZK1IP1, PEG3, PENK, PERP, PHACTR2, PLAGL1, PLIN2, PLK2,
PPP1R3C, PPP2R3A, PPP2R5E, PRKAR2B, PRSS16, PRSS8, PSAT1, PTP4A1, RAB21, RAB32, RABAC1, RARRES2, RBP1, RBP4, RCAN1, RIT1, RNF10, RNF103, RNF128, RPS4Y1, S100A10, SEC24A, SEC24D, SEL1L3, SEMA6A,
SHOC2, SLC16A4, SLC25A24, SLC2A3, SLC3A2, SLC4A4, SLC7A5, SLPI, SMAP1, SMPDL3A, SOWAHC, SPATA2L, SPATS2L, SPINK1, SPINT1, SPINT2, SPOCK2, SRC, SSR4, SST, ST6GALNAC5, STAT4, STC2, TACSTD2, TAF15,
TBC1D15, TEK, TENM3, TFPI, TFPI2, TGM2, TIMP3, TM4SF1, TMEM45A, TMEM47, TSC22D2, TUBA4A, TXNDC9, UBR4, UCHL1, USP47, VAMP8, WIPI1, XPNPEP1, ZBTB38, ZNF331, ZNF83
